CMTM7
Homo sapiens, CM4AI KOLF21J CRISPRi Gene Perturbation Atlas, Harmonizome

Up-regulated genes (258):
ACSL6 ADAP1 ADH1A AIPL1 ALG11 AMIGO1 ANKRD17 ANXA9 APOBEC3H AQP4 AQP7 ARHGAP23 ATP6V0D2 ATR ATXN7L1 BLNK BTBD19 BTK BTNL2 BUB3 C19orf67 C1orf146 C1orf162 C2orf80 C8orf74
C9orf57 CABP7 CACNA1I CALHM5 CAPS2 CARD9 CARNS1 CBFA2T2 CC2D1A CCDC177 CCDC62 CD200 CD53 CEACAM21 CERKL CFAP97D1 CHCHD5 CHRNB3 CIITA CLEC18B CLEC7A CLIP4 CNTNAP2 COL6A5 CSRP3
CTF1 CTHRC1 CTSO CXCL16 CXCL2 CXCR4 CYP4A22 DCP2 DDT DDX51 DEGS2 DGCR6 DLX4 DNAH12 DNAJB13 DRC3 EDAR EIF4G3 ELAPOR1 ERICH5 ERVW-1 FAM167B FAM209A FAM240B FGF6
FLACC1 FNDC5 FNDC9 FOSB FPR1 G0S2 GABRE GARIN1A GBX1 GJA4 GMFG GPC4 GPR146 GPR161 GPR22 H3C12 HAO2 HBM HCN3 HES5 HLA-G HMGCS2 HORMAD2 IFT56 IGSF1
IL17RE IL22RA1 IL5RA IL6 IL9R INVS IRAK1 IRGM ITIH4 JHY KASH5 KBTBD8 KCNF1 KIAA0040 KLHDC1 KLK5 KRT86 LAX1 LIN28A LIPJ LRRC63 LRRC71 LZTR1 MAEL MAGEB16
MAGEB17 MAGEC3 MAML2 MAMLD1 MAPK6 MEIKIN MISP3 MMP20 MMP3 MOB3C MOCS1 MRPL24 MUSK MYBPHL MYH13 NFE2 NIPSNAP3B NKPD1 NPIPA5 NPIPA9 NR4A3 NSG2 NSUN7 NUTM2F OIT3
OPN1SW OPRK1 OPTC OR4D9 OR4M2 OR52A5 OR6B1 OR7C1 OTC OVOL3 P2RX1 P2RX3 PAF1 PAG1 PAN2 PARP10 PCDHGB2 PCSK1 PDE6A PGBD1 PGM5 PIGN PIH1D2 PITHD1 PLAC8
PLCZ1 PLD6 PLGLB2 PON1 POU3F2 PRDM12 PROZ PRSS21 PSMA8 PSME3 PTGDR PTGDR2 PTH1R PTPN22 RAMP3 RASAL3 RBP7 REELD1 RGSL1 RIBC1 RRAD RXFP1 S100A2 S100PBP SCN2A
SCN2B SCN3A SCNN1G SERPINA10 SERPINB5 SFTPD SGPP2 SH2D4B SHC4 SIM1 SIRT7 SLC22A7 SLC27A3 SLC39A5 SLC45A2 SLC4A1 SLC5A8 SLC6A18 SMIM5 SOWAHB SPAAR SPAM1 SPATA45 SRGN STIMATE
STOML3 STYXL2 SULT6B1 TBC1D10C TBX1 TEKT5 TEKTL1 TFAP2A TMEM208 TMEM225B TMEM238L TMIE TMPRSS11E TNNI2 TPPP TPPP3 TSKS TSPAN19 TUBGCP3 UBE2U UBE2V1 UNC93A UROC1 VAMP8 WNT8B
ZBED6 ZBTB41 ZFP92 ZFYVE26 ZGPAT ZMAT2 ZNF726 ZP1
